Set: Pro-Opiomelanocortin Pomc Obesogenic Malprogramming GSE135639 1
Species: Mus musculus
Database: Enrichr library RNAseq Automatic GEO Signatures Mouse
Study: GSE135639
Set type: genes differentially expressed between conditions of a GEO RNA-seq study

Up-regulated or higher (250):
1700028K03Rik, 2510002D24Rik, Abca8a, Abhd18, Actn1, Adamts1, Adrm1, Agmat, Akap11, Amigo3, Anks3, Aph1b, Appl1, Arhgap1, Arhgap12, Arid4b, Atp10a, Atp6ap1l, Atp7a, Atp9b, B4galt3, BC049715, BC051628, Birc3, Brms1l,
Btg2, Ccar1, Ccdc73, Cct2, Cdc25a, Cdk7, Cenpc1, Cers4, Cish, Ckap5, Cog1, Cog3, Col11a2, Cpap, Csrnp1, Cxcl3, Cxxc1, Dclre1c, Ddx20, Ddx50, Dhx15, Dnaaf3, Dnase1, Dop1a, Dr1,
Drd1, Edc4, Ell, Enpp1, Ergic1, Fbxo11, Fchsd2, Fgfr4, Fstl1, Fut2, Gbp6, Gli1, Gm10654, Gm14308, Gm45062, Gm8752, Gm9081, Gnl3, Gnpnat1, Golt1b, Gorasp2, Gpat4, Gprasp1, Gse1, Gtf2h1,
Hcrtr2, Hectd1, Hemk2, Hspa1b, Ints13, Itgb3, Jmjd8, Jph1, Kat7, Kdm3a, Kdm4c, Kdm4d, Lama1, Lamtor3, Lcp2, Lipg, Lpin1, Lrch1, Lrch4, Lrrfip2, Magel2, Magi1, Mapda, Mapkapk3, Matcap2,
Max, Mbd5, Med17, Med23, Med27, Metap1, Mfsd11, Mgat4a, Mgrn1, Mill2, Mmadhc, Morc3, Mrpl22, Mterf3, Mtfmt, Mtmr12, Mtx1, Myzap, Ncapd3, Ncbp1, Ndc1, Ndor1, Nedd9, Nek4, Nin,
Nipa2, Nop58, Npat, Npr3, Nrg4, Nsun6, Nt5dc1, Nup54, Nup98, Nutf2, Nxph3, Nynrin, Ogt, Osbpl3, Osbpl6, Osbpl7, Papola, Parg, Pbdc1, Pced1a, Pcf11, Peg10, Pi4k2b, Pkd1l1, Pla2r1,
Plod3, Pofut2, Polr3g, Prkaa1, Prokr2, Prpf18, Prpf3, Prrc2c, Qars1, R3hdm1, Rab11fip1, Rab39a, Rabgap1, Rai14, Ranbp2, Rasl11a, Relch, Rhot1, Rint1, Rnf26rt, Rtl5, Sacs, Sbno2, Scaper, Sco2,
Scyl3, Sdad1, Sdccag8, Sec22c, Sec23a, Senp5, Sertm1, Sh3bgr, Shisal2a, Slc25a24, Slc35b1, Slc35b3, Slc35f6, Slc37a1, Slc4a10, Slf2, Smc6, Sntg2, Socs3, Spcs3, Spg21, Stat3, Strip2, Sun1, Susd1,
Taf1, Taf9, Tango6, Tdp1, Tfg, Tfrc, Thoc1, Thoc3, Tmem216, Tmem237, Tmem41b, Tmem68, Tmprss7, Tnip1, Tnip2, Top3b, Tpp2, Traf3ip3, Trank1, Trmt5, Tro, Trp53bp1, Tsc1, Ttc3, Ttpal,
Tubgcp5, U2af1, Ubac2, Ube2d3, Unc50, Unc5c, Upk1a, Usp9x, Uty, Uxs1, Washc4, Wtap, Xpc, Yme1l1, Zbtb16, Zc3h11a, Zcchc9, Zfp455, Zfp507, Zfp654, Zfp808, Zfp951, Zfp97, Zw10, Zzef1

Down-regulated or lower (250):
2010109A12Rik, 4933412A08Rik, 5031439G07Rik, 7530428D23Rik, A130051J06Rik, Abcc10, Abhd17b, Acad10, Actr5, Adap1, Adcy2, Adra2b, Agpat5, AI464131, Als2cl, Alyref, Ankrd13a, Ano8, Apcdd1, Arf6, Arhgap23, Ark2n, Arl5a, Arl8a, Arsj,
Asgr1, Aspn, AU021092, Aven, Avil, Bahd1, BC035044, Bcan, Bhlhe22, Bloc1s3, Bmp1, Bmx, Brca1, Brd7, C1qb, C1ql1, C1qtnf4, C2cd4d, Cables1, Card6, Ccdc125, Ccdc146, Ccdc3, Ccdc71l, Ccrl2,
Cd33, Cd40, Cd68, Cdk5r2, Ceacam9, Cfap52, Chadl, Col9a1, Coq10a, Crispld1, Csnk1g2, Csnk1g3, Cspg5, Cyb5rl, Cyp4f17, Dapk3, Dcbld2, Ddhd1, Des, Dgkz, Dnaaf5, Dok7, Dynlt4, E2f1, Emilin2,
Emp2, Entpd1, Epha10, Eps8l2, Fam181b, Fam50a, Fbxo17, Fbxw4, Fes, Fgf18, Fgfrl1, Fjx1, Flt3l, Foxn2, Foxo1, Foxq1, Gas1, Gdf10, Glb1l2, Gm10642, Gm11978, Gm13378, Gm14584, Gm16199, Gm17971,
Gm20431, Gm266, Gm6206, Gm8116, Gm9887, Gnb1, Gpr137c, Gpr153, Gpt2, Hcn2, Hes1, Htr7, I830077J02Rik, Ifit1, Ifitm3, Il16, Il17ra, Inhbb, Itga9, Itgb2, Itgb5, Itpripl2, Jund, Kcne2, Kcng1,
Kcng2, Kcnj12, Kcnk12, Kif9, Klf2, Klhl4, Krt73, Lingo4, Lonrf1, Lrig1, Lyve1, Mapk8ip1, Mapkapk2, Mboat4, Mcur1, Mmd2, Mmp28, Mxra7, Mylpf, Myom3, Myrip, Naaladl2, Ncapg2, Neurl1a, Nfatc2ip,
Nipa1, Nkpd1, Noa1, Tec, Nrros, Nts, Nudt4, Oaf, Oaz2-ps, Olig1, Olig2, Otud1, Otulin, Pals2, Pank1, Paqr4, Parp12, Pawr, Pdzd7, Peds1, Pgghg, Pip4k2a, Pkn1, Plpp6, Pltp,
Pou3f1, Ppp2ca, Prkcb, Psmc3ip, Ptger3, Ptpra, Pxmp2, Rac1, Rasl10b, Rgmb, Rnf135, Rnpepl1, Ror1, Rtp4, Cabp1, Sap30l, Saxo4, Scml2, Scn5a, Scrt2, Sel1l3, Sft2d3, Sp5, Sh3d19, Shc3,
Shisal1, Slc16a4, Slc1a3, Slc25a21, Slc25a34, Slc29a3, Slc49a4, Slc5a7, Snx18, Snx31, Sox2, Spaar, Spata17, Sprn, Spx, Srf, Srsf9, Suds3, Syt1, Tafa4, Tarbp1, Tcf7, Tmem141, Tmem158, Tmem65,
Tmprss6, Tor4a, Trnp1, Tspan5, Ttc29, Ttll11, Ttyh1, Tysnd1, Ube2e2, Ube2m, Ucn3, Ugt1a6a, Ugt1a7c, Unc13b, Upp2, Usp25, Vegfb, Vrk2, Vstm2b, Wars2, Wnt5b, Zbtb47, Zfand5, Zfp217, Zfp474
